Gene list: CPC006 HA1E 24H-BRD-K90999434-10.0
Species: Homo sapiens
Database: Enrichr library LINCS L1000 Chem Pert
Set type: genes differentially expressed after treatment with a drug or compound
Resource: https://clue.io/

Up-regulated or higher (74):
- ADRA1A (adrenoceptor alpha 1A)
- ALDH1L1 (aldehyde dehydrogenase 1 family member L1)
- ALDH9A1 (aldehyde dehydrogenase 9 family member A1)
- ALDOA (aldolase, fructose-bisphosphate A)
- ANAPC5 (anaphase promoting complex subunit 5)
- APOE (apolipoprotein E)
- ARHGAP28 (Rho GTPase activating protein 28)
- BATF (basic leucine zipper ATF-like transcription factor)
- C2CD2L (C2CD2 like)
- CA12 (carbonic anhydrase 12)
- CACNA1G (calcium voltage-gated channel subunit alpha1 G)
- CACYBP (calcyclin binding protein)
- CBFA2T2 (CBFA2/RUNX1 partner transcriptional co-repressor 2)
- CBLL1 (Cbl proto-oncogene like 1)
- CDK2 (cyclin dependent kinase 2)
- CDK2AP1 (cyclin dependent kinase 2 associated protein 1)
- CDV3 (CDV3 homolog)
- CEP76 (centrosomal protein 76)
- CHRDL1 (chordin like 1)
- CHRND (cholinergic receptor nicotinic delta subunit)
- CIZ1 (CDKN1A interacting zinc finger protein 1)
- CLCN7 (Cl-/H+ antiporter 7)
- CLEC1B (C-type lectin domain family 1 member B)
- CLPX (caseinolytic mitochondrial matrix peptidase chaperone subunit X)
- CLTA (clathrin light chain A)
- CMAS (cytidine monophosphate N-acetylneuraminic acid synthetase)
- CNOT1 (CCR4-NOT transcription complex subunit 1)
- CPD (carboxypeptidase D)
- CR2 (complement C3d receptor 2)
- CRISP3 (cysteine rich secretory protein 3)
- CRK (CRK proto-oncogene, adaptor protein)
- DDX27 (DEAD-box helicase 27)
- DLGAP1 (DLG associated protein 1)
- DLGAP4 (DLG associated protein 4)
- DNAJC9 (DnaJ heat shock protein family (Hsp40) member C9)
- DNMT1 (DNA methyltransferase 1)
- DSG2 (desmoglein 2)
- ELK4 (ETS transcription factor ELK4)
- EP400 (E1A binding protein p400)
- EPRS1 (glutamyl-prolyl-tRNA synthetase 1)
- FERMT2 (FERM domain containing kindlin 2)
- FZD2 (frizzled class receptor 2)
- GHR (growth hormone receptor)
- GLRX (glutaredoxin)
- GMNN (geminin DNA replication inhibitor)
- GNB5 (G protein subunit beta 5)
- GPATCH1 (G-patch domain containing 1)
- GPR12 (G protein-coupled receptor 12)
- H2BC8 (H2B clustered histone 8)
- IFT122 (intraflagellar transport 122)
- IGHMBP2 (immunoglobulin mu DNA binding protein 2)
- IREB2 (iron responsive element binding protein 2)
- IRF1 (interferon regulatory factor 1)
- ITSN1 (intersectin 1)
- KBTBD11 (kelch repeat and BTB domain containing 11)
- KCND3 (potassium voltage-gated channel subfamily D member 3)
- KCNJ5 (potassium inwardly rectifying channel subfamily J member 5)
- KCNK5 (potassium two pore domain channel subfamily K member 5)
- MPP3 (MAGUK p55 scaffold protein 3)
- MSH6 (mutS homolog 6)
- NAXD (NAD(P)HX dehydratase)
- NFATC3 (nuclear factor of activated T cells 3)
- NFIB (nuclear factor I B)
- NOTCH1 (notch receptor 1)
- PCNA (proliferating cell nuclear antigen)
- PLCE1 (phospholipase C epsilon 1)
- PMAIP1 (phorbol-12-myristate-13-acetate-induced protein 1)
- PPP1CA (protein phosphatase 1 catalytic subunit alpha)
- PRPF4 (pre-mRNA splicing tri-snRNP complex factor PRPF4)
- RASA1 (RAS p21 protein activator 1)
- RPL39L (ribosomal protein L39 like)
- TAPBPL (TAP binding protein like)
- TCTA (T cell leukemia translocation altered)
- TRIM13 (tripartite motif containing 13)

Down-regulated or lower (51):
- ANXA10 (annexin A10)
- ANXA11 (annexin A11)
- APEH (acylaminoacyl-peptide hydrolase)
- ARID5B (AT-rich interaction domain 5B)
- ATG3 (autophagy related 3)
- ATP4A (ATPase H+/K+ transporting subunit alpha)
- B9D2 (B9 domain containing 2)
- BCR (BCR activator of RhoGEF and GTPase)
- C2 (complement C2)
- CACNB1 (calcium voltage-gated channel auxiliary subunit beta 1)
- CAPN1 (calpain 1)
- CCL18 (C-C motif chemokine ligand 18)
- CDK19 (cyclin dependent kinase 19)
- CDK5RAP3 (CDK5 regulatory subunit associated protein 3)
- CFLAR (CASP8 and FADD like apoptosis regulator)
- CHD7 (chromodomain helicase DNA binding protein 7)
- CLDN7 (claudin 7)
- CREB1 (cAMP responsive element binding protein 1)
- CROCC (ciliary rootlet coiled-coil, rootletin)
- CTNND1 (catenin delta 1)
- CYP2A6 (cytochrome P450 family 2 subfamily A member 6)
- DKK3 (dickkopf Wnt signaling pathway inhibitor 3)
- DNAH17 (dynein axonemal heavy chain 17)
- DNAL4 (dynein axonemal light chain 4)
- DOCK6 (dedicator of cytokinesis 6)
- DRAM1 (DNA damage regulated autophagy modulator 1)
- DUSP4 (dual specificity phosphatase 4)
- EIF2S2 (eukaryotic translation initiation factor 2 subunit beta)
- EXT2 (exostosin glycosyltransferase 2)
- FAM13A (family with sequence similarity 13 member A)
- FRZB (frizzled related protein)
- GP2 (glycoprotein 2)
- GULP1 (GULP PTB domain containing engulfment adaptor 1)
- GZMA (granzyme A)
- HFE (homeostatic iron regulator)
- LPGAT1 (lysophosphatidylglycerol acyltransferase 1)
- ME2 (malic enzyme 2)
- NALF2 (NALCN channel auxiliary factor 2)
- NOP14-AS1 (NOP14 antisense RNA 1)
- PTPN1 (protein tyrosine phosphatase non-receptor type 1)
- RAI14 (retinoic acid induced 14)
- REX1BD (required for excision 1-B domain containing)
- RFC2 (replication factor C subunit 2)
- RGS2 (regulator of G protein signaling 2)
- SEC61A2 (SEC61 translocon subunit alpha 2)
- SLC5A6 (solute carrier family 5 member 6)
- SSBP2 (single stranded DNA binding protein 2)
- TMEM97 (transmembrane protein 97)
- UBE3B (ubiquitin protein ligase E3B)
- URI1 (URI1 prefoldin like chaperone)
- XBP1 (X-box binding protein 1)
